Organism: Homo sapiens
Source: Enrichr library LINCS L1000 Chem Pert
Set type: genes differentially expressed after treatment with a drug or compound
Resource: https://clue.io/

Up-regulated or higher (32):
ADAMTS8, ADRA1A, ARMCX6, ART3, ASF1B, BABAM2, BAZ2A, BBS9, BNC2, CASKIN2, CCR1, CD40, CHUK, CIB2, DEFB1, DPYSL4, EID1, FGA, IGFALS, IL16, KDR, NPRL3, NRXN2, PDE4DIP, PTK2,
TDRD3, VCL, ZSCAN5A, ZWILCH, ZWINT, ZXDB, ZXDC

Down-regulated or lower (66):
BMP7, AKAP13, NOTCH1, TBC1D1, DUSP1, CA5BP1, MAPKBP1, CYLD, NAXD, BCLAF1, HBS1L, SUB1, DCAF7, ADCY9, MELK, CDKN2A, INPP1, DYRK1B, PSME2, ALPK3, EAF2, AGL, DSG2, CCDC81, DLEC1,
INO80B, DBP, NRCAM, CTRB2, HMBS, CALCRL, ARFGEF1, PXN, CASKIN2, HLTF, ATXN1, APOBEC3G, ADGRE5, CCKBR, ABCA2, CREBL2, CLCN7, CDH3, ABR, MTCL1, ETHE1, ARID4B, BTBD3, CRY2, CEACAM5,
DCPS, CTTN, MPZL1, ABCF2, DYNC2LI1, CD36, HADHA, DDO, BNIP3, CLDN14, ADK, WASF3, ECPAS, COPS7B, HNRNPH2, COPS8

Gene list: CPC006 RMUGS 6H-flutamide-28.96
